ESR1_KD_GDS4065_452_human_MCF7 estrogen-sensitive breast cancer cells
Homo sapiens, Harmonizome dataset GEO Signatures of Differentially Expressed Genes for Gene Perturbations

Study: GDS4065
Link: http://www.ncbi.nlm.nih.gov/geo/query/acc.cgi?acc=GDS4065
Set type: gene perturbation
Association: gene-gene associations by differential expression of gene A following perturbation of gene B
Measurement: gene expression by microarray

Increased expression (215):
RPS2P45, ARPC2, PLS1, GPN3, ISX, PATE2, SRRM2-AS1, SLIT2-IT1, LRRC31, ACVR2A, EEF1AKMT3, ZNF670, LINC00529, LOC284798, PIGK, USP1, DUOX2, CYP4F30P, TSPAN31, TCP11, LOC728196, SMARCC2, ISG20, CHMP5, GOPC,
TMEM79, RASAL1, ZFAND6, KIF21B, PBX2, TOP2B, TMEM270, DERL1, GLCCI1, LOC101928618, MAGEA11, BBS10, TAS2R16, EPS8L3, FAM9A, LRRC8B, SERPINB4, ORAI3, CYP4F3, FNDC8, JAKMIP1, TDRD6, ZNF32, TAGAP, SERTM1,
C9, SPOPL, SGIP1, PSTPIP1, LINC00564, ZNF549, LOC644135, LOC286370, SP5, MEPCE, CARD14, HTN1, ADCY8, TYROBP, GSTM1, ADH5, PEAR1, LIPG, LINC01362, RAB3GAP1, RAMP2, SLC13A3, TCF4, PCSK1, SCAND3,
AIMP1, IFI27L2, WRAP53, TRABD2B, CNDP1, DKFZP434E1119, PYCARD, LOC255177, SNAPC3, PAM, LOC285857, FAM53C, CCSER1, GNB5, FMO3, HID1, SAAL1, RRM1, ZNF587, INSYN2A, POLR2J4, LOC100130268, PLIN4, NOC2L, PNLIPRP3,
RCN2, RAVER1, PVALB, CRELD2, LOC1720, MEIS3P1, LPCAT2, HHLA1, GORAB, TRIM58, AADAT, AKR1B10, MAB21L3, LINC00645, MRPS22, UBE2D2, SSB, METRN, SLC4A2, ZNF365, UCP3, ASB16-AS1, RECQL, FIBP, LOC101929765,
GABRG3, MLPH, IYD, SUMF2, LINC00844, SCGB1D2, CD226, ZBTB49, LINC00560, MATN3, MMP10, SUSD3, TAS2R7, PCNX1, LOC400958, AIFM2, MAPK11, SCP2D1, TMEM221, LDLRAD4-AS1, CYP2C8, ARSJ, LACC1, BTLA, PEX11G,
PCDHA5, GAS2, HAVCR1, AS3MT, CDYL2, OR1G1, PLTP, C1QTNF2, CDC42-IT1, PUF60, LRRC52, OR2C3, LURAP1L, LEP, ELOVL1, TAFA2, LHX2, RNF111, PRSS21, TAS2R10, LSM1, LOC101927257, PAK4, IQCF1, LOC101927021,
LOC100286922, TENM2, UFSP2, CAPG, WT1, ENPP1, CDK5R2, GCAT, LOC101927526, EREG, SFTA3, TRHDE, LOC101927124, SPSB1, NPLOC4, ABHD16B, TUBB, GPX7, LOC101928304, GNG3, TRPC2, LOC400622, CDH13, DNAJB7, ATOSA,
FLJ41455, ETFDH, LOC102723831, PIGM, OCM2, MAP2K6, CHRM5, INSL5, TBC1D25, LOC284933, GPSM2, WFDC13, PRKCB, SHMT2, VTI1B

Decreased expression (266):
ADAM12, ADAMTS16-DT, ADI1, ALDH1A1, ALDOAP2, ANKFN1, ANKRD22, APEX1, APOD, APOLD1, ARHGEF9, ARL17A, ARSF, ATP6V0A2, BABAM2-AS1, BCDIN3D, CAND1, CASTOR3P, CAT, CATR1, CBLC, CC2D2A, CCDC43, CCNA1, CCT5,
CGN, CHL1, CHMP3, CLCA1, CLIP1-AS1, CLYBL-AS2, COL5A3, COX4I1, COXFA4L2, CPN2, CRY1, CSMD1, CST7, CYRIA, CYS1, DCAF4L1, DEPDC1-AS1, DLX6, DMAC1, DMBX1, DOCK11, DPH6-DT, DROSHA, DUSP5P1, EDF1,
EFNB1, EIF2B5, ENPP7, EPAS1, EPN2-AS1, ERICH6, FAM153A, FAM66D, FANK1, FBXL17, FBXO39, FCGR2A, FGF13, FGG, FLJ16779, FLJ21369, FLJ45513, FMNL3, FMO1, FTH1P5, FXYD4, GFOD2, GGH, GGTA1P, GLIS1,
GLOD5, GPR176, GZMM, H4C3, HNRNPUL2, HORMAD1, HOXA4, HTATSF1, ICMT, ID2B, IFI16, IGLV1-36, IRAK3, ISM1-AS1, KCNA3, KCND2, KIAA0408, KIAA1661, KIR3DL1, KISS1, KPTN, KRTAP17-1, KRTAP4-12, KRTAP4-7, LBX1-AS1,
LINC00471, LINC01094, LINC01354, LINC01360, LINC01425, LINC01494, LOC100128002, LOC100130232, LOC100130938, LOC100134822, LOC100287387, LOC100422781, LOC100505797, LOC100506274, LOC100506403, LOC100506526, LOC100506530, LOC100506713, LOC101926928, LOC101927058, LOC101927314, LOC101927348, LOC101927468, LOC101927709, LOC101928812,
LOC145474, LOC157503, LOC283475, LOC283713, LOC340074, LOC414300, LOC644852, LOC645321, LOC653160, LPO, LRPPRC, LRRC19, LRRTM4, LUM, LUZP4, MAGEE2, MAGI2-IT1, MAL, MDH1, MDH2, MMS19, MOGAT3, MRPL28, MRPL9, MS4A5,
NACA2, NALF1-IT1, NCOA2, NIP7, NLGN4X, NLRP14, NLRP7, NLRP9, NRSN1, NSG2, NUDT2, NUP50-DT, OPTC, OR2K2, OR51E1, PAK2, PANTR1, PDCL2, PDLIM4, PIK3AP1, PLA2G7, PLRG1, PMM1, PNPT1, POTED,
POU6F2-AS2, PPP2R3C, PRM2, PTPN20, PTX3, PXDNL, RAB4A, RGS7BP, RGS9BP, RHBDD1, RHCE, RHOBTB2, RORB, RPLP1, RPS4Y1, RSPRY1, RUNX1-IT1, SCARB1, SCN9A, SEC22C, SEL1L2, SEMA4F, SERPINB9P1, SET, SHISA3,
SIDT1, SLBP, SLC26A4-AS1, SLC6A12, SMCR5, SMTNL1, SP1, SPAST, SPECC1L, SPIN2A, SRRM4, SRSF4, SSBP3, STEAP3, SYNE2, SYNPR, TAAR1, TAB2, TADA1, TAF3, TBC1D9B, TBL1XR1, TBX15, TCAM1P, TENT5D,
TEX26, TG, TMEM108-AS1, TMEM167A, TMEM254, TPRXL, TRAJ17, TRPC3, TRPM5, TSGA10, TSN, TSPAN15, TTC21B, TTLL12, TUBBP5, UBASH3B, UBE2A, UNK, USP5, VAC14-AS1, VAMP8, VCX2, VIP, VTI1A, WASH3P,
WDFY2, WDR86-AS1, WNK2, WSCD1, XPR1, ZBTB21, ZBTB5, ZC3H7A, ZKSCAN3, ZNF175, ZNF394, ZNF439, ZNF630, ZNF674, ZNF99, ZSCAN16
